Silenced gene: YIPF2
Species: Homo sapiens
Database: CM4AI KOLF21J CRISPRi Gene Perturbation Atlas, Harmonizome

Up-regulated genes (236):
AADACL3, ABCC9, ABRA, ACSM4, ACTMAP, ADGB, AGR3, AKNAD1, AMTN, ANKRD34A, AOC1, APOH, APOL6, ARMCX5-GPRASP2, ASB9, ASCL2, ATF4, ATP13A5, BOP1, C10orf71, C1QTNF9B, C22orf31, C2CD4A, C8B, C8orf90,
CALHM3, CALM3, CCNA1, CCNB3, CCNI2, CD36, CD69, CDH5, CDK4, CEACAM8, CELA2A, CEMP1, CFAP184, CFHR3, CHTF18, CIMIP2B, CIROP, CLDN22, CLEC4C, COL19A1, CPA2, CSAG3, CTRB1, CTSF, CTSS,
CYP2D6, DAO, DDX53, DENND1B, DGCR2, DGUOK, DNAJB11, DNAJB5, DNAJC5G, DORIP1, DQX1, DSN1, DSPP, DUSP29, DUSP3, ELOA2, EPO, F7, FAM107B, FAM153A, FAM178B, FAM90A26, FCN3, FGF14, FHOD3,
FLG, FOXN1, FUT6, GBP4, GCM2, GH1, GLYAT, GPR12, GPR75, GSTM5, H2BC12L, HCLS1, HES3, HID1, HRAS, HTR3C, ICAM2, IER5L, IGIP, IGSF9B, IL1B, IL2RA, IMPDH2, IMPG1, IP6K3,
IRX3, ITGA11, ITGBL1, JAML, KATNAL1, KCNA1, KCNA5, KCNAB2, KCNC2, KCNV1, KLF5, KLK11, KRT77, LANCL3, LCN2, LGALS2, LGALS4, LIPH, LIPK, LOC124903233, LOC124906892, LONP1, LOXL4, LRRC43, LTBP2,
LY6K, MACO1, MAP3K19, MARCHF9, MDFIC2, MEP1A, MON2, MRPS6, MRTO4, MS4A6E, MUC22, MYL10, MYOZ1, NAT16, NDUFAF4, NEK1, NMUR1, NPIPA2, NPIPB9, NUTF2, NXNL1, OASL, ONECUT3, OR10A2, OR52E5,
OR5H6, OR7C1, OR8D4, OR8K3, OTC, OTUD6A, P2RX2, PAPLN, PAPOLB, PARD3, PCDHA1, PCDHB11, PDE6A, PDILT, PIGZ, PIP, PIP4K2B, PKDREJ, PLAAT2, PMVK, POTEI, PRG2, PRRT1B, PSD2, PTGER2,
PTGFR, PTP4A1, RASAL3, RAX2, RD3, RLN1, RNF11, RNF113B, RPS14, RSPH10B2, RSPH4A, SCEL, SERPINA11, SERPINA5, SIL1, SLC17A3, SLC22A24, SLC22A25, SLC24A4, SLC32A1, SLC35G5, SLC5A10, SLC6A17, SLX1B, SMIM43,
SNX20, SPDYE9, SPNS3, SRARP, SRGN, STRIT1, SUMO1, SUPT20H, SYPL2, SYTL4, TBC1D26, TEX46, THAP2, THSD7A, TIMM13, TPPP2, TRIM33, TSHZ2, TSPAN19, UHRF2, URAD, UROC1, USHBP1, USP14, UTP11,
VPS51, VSIG2, VWA3A, WDR97, WFDC11, WNT9B, XCL1, ZDHHC1, ZNF845, ZNF98, ZZEF1
